Organism: Homo sapiens
Source: Harmonizome dataset Tahoe Therapeutics Tahoe 100M Perturbation Atlas
Set type: drug perturbation
Association: gene-drug perturbation associations by differential expression of gene following drug perturbation
Measurement: gene expression by RNA-seq

Increased expression (100):
DCBLD2 MT2A OGA FBN1 EIF1 KCNMA1 B2M FNDC3B KLF7 FTH1 SBF2 OPTN STC1 PSD3 DPYSL3 GOLGA4 GPC6 NFE2L1 RBM25 PRRC2C DLG1 ZBTB20 NHS SLC22A23 UBC
SLC6A6 SPTBN1 SRRM2 SQSTM1 POLR2A MEF2A SERPINE2 MXI1 SOD2 ESYT2 DSCAM WDFY1 C1D RBM39 CLU GLS2 COL1A2 P4HA1 SMG1 ITGB1 FLNB AKAP9 RNF145 PTMA NFIX
VPS13C ZNF292 SCD ARRDC3 NAP1L1 NFKBIZ ATP13A3 NFAT5 LUC7L3 SH3BP2 ITSN2 SVIL TNIP1 TNFRSF10B RHOBTB3 HNRNPDL C1GALT1 ANKRD12 MYO9A HLA-A ANK2 NAMPT RPS2 PPFIBP1 RNMT
SOX9 RPS6 ZFC3H1 CD44 AMPD3 PCBP2 PNISR TMTC2 LRRC49 PCM1 PABPC1 CTNND1 HIP1 TRPM7 SETD5 CCL5 TMOD1 AP2B1 RPS3 EGLN1 KMT2E NAV2 IQGAP1 TNFAIP2 HMGB2

Decreased expression (100):
CDH13, ADAMTS6, IGFBP3, PODXL, AHNAK, HSPA5, KCNQ5, VIM, COL5A1, ABI3BP, FN1, SLC39A11, MAP1B, GAPDH, CACNA2D3, NAV1, S100A10, ZC3HAV1, TRIO, RIGI, SAMD9, SUCNR1, PBX3, EGFR, FSTL1,
CCND1, RPS6KA2, SEMA5A, FLT1, MACF1, SERPINE1, EFNA5, CANX, IFIT2, DGKG, THBS2, SORBS2, LOX, CSTB, POTEF, PRSS23, TMSB10, ASPH, CAVIN1, SPARC, TPM4, DIRAS3, LRRC17, CYTH3, ITGA3,
MSI2, MAP4K4, ABL2, IFIT3, CUX1, DKK3, PLXNA2, SIPA1L3, S100A6, FRMD4A, IL7R, ALCAM, COL8A1, SLC38A1, RSAD2, PTPN14, CD59, CDC42EP3, DCLK2, LAMC1, LDHA, HNRNPA2B1, LMNA, HS3ST3A1, NDRG1,
FMN2, MAPKAP1, AHNAK2, TAGLN2, BRIP1, ANKRD11, TAOK1, RASAL2, ANXA2, KRT81, KIAA1549L, INTS6, PCDH7, TPM1, GNB1, BMPR2, PLAT, IGF2BP2, ADARB1, SH3KBP1, MBNL1, P4HB, DENND1A, IL1RAPL1, SDCCAG8

Set: Nafamostat (mesylate)_A-172
Nafamostat (mesylate) perturbation in A-172 cell line (Tahoe Therapeutics)
